Organism: Mus musculus
Source: Enrichr library Gene Perturbations from GEO
Set type: genes differentially expressed after knockdown, knockout, mutation or overexpression of the named gene
Resource: http://www.ncbi.nlm.nih.gov/geo/

Up-regulated or higher (57):
- Rbp7 (retinol binding protein 7, cellular)
- Cbr3 (carbonyl reductase 3)
- Tmem54 (transmembrane protein 54)
- Nlrp4f (NLR family, pyrin domain containing 4F)
- Otx2 (orthodenticle homeobox 2)
- Sord (sorbitol dehydrogenase)
- Fgd5 (FYVE, RhoGEF and PH domain containing 5)
- Pkhd1 (polycystic kidney and hepatic disease 1)
- Tph2 (tryptophan hydroxylase 2)
- Hmgn5 (high-mobility group nucleosome binding domain 5)
- Fam241b (family with sequence similarity 241, member B)
- Crmp1 (collapsin response mediator protein 1)
- Chac1 (ChaC, cation transport regulator 1)
- Pim2 (Pim2, proto-oncogene, serine/threonine kinase)
- Sowahb (sosondowah ankyrin repeat domain family member B)
- Ms4a10 (membrane-spanning 4-domains, subfamily A, member 10)
- Esrp1 (epithelial splicing regulatory protein 1)
- Prss8 (serine protease 8 (prostasin))
- Elovl2 (ELOVL fatty acid elongase 2)
- Unc45b (unc-45 myosin chaperone B)
- Insm1 (insulinoma-associated 1)
- Prom1 (prominin 1)
- Dleu7 (deleted in lymphocytic leukemia, 7)
- Ca4 (carbonic anhydrase 4)
- Pcdh8 (protocadherin 8)
- Slc34a3 (solute carrier family 34 (sodium phosphate), member 3)
- Tfap2c (transcription factor AP-2, gamma)
- Cldn4 (claudin 4)
- Myb (Myb proto-oncogene, transcription factor)
- Prtg (protogenin)
- Patl2 (protein associated with topoisomerase II homolog 2 (yeast))
- Frem2 (Fras1 related extracellular matrix protein 2)
- Kcnk1 (potassium channel, subfamily K, member 1)
- Magec2 (MAGE family member C2)
- Trim63 (tripartite motif-containing 63)
- Trib3 (tribbles pseudokinase 3)
- Wt1 (WT1 transcription factor)
- Ap1m2 (adaptor protein complex AP-1, mu 2 subunit)
- Gm9564 (predicted gene 9564)
- 2610528J11Rik (RIKEN cDNA 2610528J11 gene)
- Rgs9bp (regulator of G-protein signalling 9 binding protein)
- Neurod1 (neurogenic differentiation 1)
- Cldn7 (claudin 7)
- Krt8 (keratin 8)
- Hes6 (hairy and enhancer of split 6)
- Dll3 (delta like canonical Notch ligand 3)
- Lefty1 (left right determination factor 1)
- Spta1 (spectrin alpha, erythrocytic 1)
- Cldn6 (claudin 6)
- Ccdc160 (coiled-coil domain containing 160)
- Gstt2 (glutathione S-transferase, theta 2)
- Dll1 (delta like canonical Notch ligand 1)
- Bhmt (betaine-homocysteine methyltransferase)
- Ccno (cyclin O)
- Tox3 (TOX high mobility group box family member 3)
- Cyyr1 (cysteine and tyrosine-rich protein 1)
- Fbp1 (fructose bisphosphatase 1)

Down-regulated or lower (543):
Magea3, Parp8, C1rb, Pla2g4a, Lgals3bp, Gvin1, Tnc, Irf7, Tnfrsf1a, Ifit1, Col11a1, Egr2, Rin2, Osmr, Errfi1, Twist2, Mdfic, Pcolce, Tmem45a, Zic1, Postn, Filip1l, Ctla2a, Mfap5, Nucb2,
Sdc2, Hmcn1, Gypc, Tcim, Fbn2, Stbd1, Ube2l6, Dkk3, Rtl3, Ltbp2, Mmp3, Sgcd, Rbms3, Serpine1, Col1a1, Cxcl5, Gzmd, Nnmt, Nuak1, Col6a3, Slc18b1, Abi3bp, Adamts6, Rgcc, Grem2,
Col12a1, Dap, Aebp1, Ifit3, Cxcl1, Dpt, Thy1, Irgm1, Mcpt8, Hbegf, Ccl2, Inka1, Epha3, Tmem176b, Zbp1, Gbp3, Crlf1, Pdgfc, Plau, Oasl2, Id1, Serpinb2, Myl9, Rnf217, Svep1,
Ms4a4d, Lrrc15, Trim47, Col1a2, Mndal, Nab2, Slc41a2, Lgals1, Ddr2, Tgfb2, Psmb8, Scara3, Cd44, Cnn1, Slit3, Colec12, Lsp1, Atp8b1, Phlda1, Penk, Samd9l, Slc24a3, S100a11, Nr2f1, Nupr1,
C1s1, Cmtm3, Fcgrt, Isg15, Rtl8c, Cxcl10, Usp18, Tpm2, Tent5a, Prkg2, Il1rn, Slit2, Ifi205, Lyz1, Lrrc17, Pcdhb17, Plscr2, Npr2, Gbp6, Unc5c, H19, Col6a2, Cdh11, Rspo3, Mfap4,
Actg2, Pcdhb22, Ccl5, Timp2, Il13ra2, Cd248, Adamtsl3, Hacd4, Fhl2, Gas1, Adcy6, Rbp1, Smoc2, Pdlim4, B2m, F3, Frmd6, Arsj, Saa3, Ch25h, Avpr1a, Prss23, Acta2, Igf1, Igfbp3,
Pmp22, Ptn, Tnmd, Bdnf, Fam20a, Trim30a, Nts, S100a16, Srpx, 1200015M12Rik, Anxa5, 5830408B19Rik, Steap4, Ctla2b, Magea5, Agtr2, Ctxnd1, Col5a2, Adam19, Ccl7, Flrt2, Pamr1, Antxr1, Olfml3, Itgbl1,
Tgfb1i1, 5930433N17Rik, Foxg1, Hp, Col8a1, Tgfb3, Pmepa1, Gbp2b, Igfbp4, Fst, Osr1, Rspo2, Efemp1, Shisa5, Fas, Dram1, Smpdl3a, AI607873, Dclk1, Mmp14, Ly6c1, Cnn2, Adamts5, Adamts1, Mmp23, Pcdh7,
Dok1, Vcam1, Bmp4, Inhba, Procr, Lix1l, Arpin, Itm2c, Cyp7b1, Irgm2, Csgalnact1, Adamts12, Tspo, Cd47, S100a6, Fbln5, Ptgs2, C3, Gjb2, Cast, Pon3, Ackr3, Cavin3, LHFP, B3gnt9,
Tslp, Tll1, B3galnt1, Zfhx4, Egr3, Fibin, A130040M12Rik, Cdh2, Tnfaip2, Ppic, Ifi47, Col5a1, Foxc2, Fndc3b, S100a4, Glis3, Nrp1, Ptx3, Gria3, Socs5, Dnm3os, Thbs1, Nfkbiz, Ccl8, Rnd1,
Nbl1, Hmga2-ps1, Lcn2, Nrp2, Gng12, Serpina3g, Col8a2, Rnase4, Septin5, Tnfrsf11b, Gpx8, H2-T22, Foxs1, Copz2, Loxl1, Xist, Isg20, Vasn, Magea6, Crispld2, Cyp1b1, Matn2, Fbn1, P3h3, Glrx,
Lum, Igtp, Mmp13, Ctsh, Jun, Epyc, Samd4, Snai2, Id3, Adm, Crim1, Sgms2, Kif26b, Lbh, Mir100hg, Emilin1, Adgrg2, Gpr153, Sphk1, Ifit2, Ccn1, Tpm4, Sspn, Ifi204, Thbs2,
Ier3, 3930401B19Rik, Snx7, Adam12, Fabp4, Zfpm2, Lyz2, Gng11, Prrx2, Nfib, 2310076G05Rik, Slc30a4, Oas1a, Col7a1, Rcn3, Cp, Evi2a, Ptprm, Parva, Fam114a1, Osbpl5, Cd99, Has2, Loxl2, Phldb2,
Ankrd1, Casp8, Rtp4, Tnfrsf12a, Pappa, Serpinh1, Nrep, Nexn, Fgf7, Ccn3, Gbp7, Kcnj15, Igfbp7, Nedd9, Col4a2, Chi3l1, Rhoj, Ifi44, Selenom, Hoxc8, Hoatz, Zfp503, Pdgfrb, Xdh, Hoxb5os,
Arhgdib, Ccn5, Xaf1, Bicc1, Mfrp, Apol9b, Gxylt2, Igf2, Mlkl, Dynlt3, Tmem119, Antxr2, Prl2c3, Ifi35, Cthrc1, Asb5, Ifitm3, Sema3c, Ly96, Cxcl9, Cacna1c, Oaf, Crabp1, Serpinf1, Sting1,
Fap, Prnp, Gm20559, Mir22hg, Lox, Itpripl2, Mrc2, Grem1, Fosl2, Ogn, Wls, Rhoq, Emp3, Ecm1, Gpr176, 9930031P18Rik, E430024C06RIK, Ltbp3, A730054J21Rik, Hmgn3, Cxcl14, Sod3, Iigp1, Zfp9, Enpp1,
Rnf150, AI256396, Fmod, Timp3, Col6a1, Gbp10, Helz2, Ccl20, Gbp2, Serpina3n, Mxra8, Slc25a24, Lmcd1, Mcub, Timp1, Ptpn9, Plac8, Smim3, Fat4, Col3a1, Tbx18, Islr, Sfrp4, Slc7a2, Bgn,
Prrx1, Cfh, Casp4, H2-T23, Cav1, Cavin2, Mmp2, Tm4sf1, Gzme, Serpinb1a, Zfp469, Clcf1, Loxl3, Olr1, Egr1, Fbln2, Rab32, Hoxb6, Nmi, Irx3, Ccnd2, Rgs16, Aqp1, Dcn, Ehbp1l1,
Cdkn2a, Ugt1a10, Cyp4v3, Mamdc2, Cpa6, Irs1, Kctd11, Ccdc68, Rsad2, Pdgfrl, Ghr, C1qtnf3, Ctsk, 9130008F23Rik, Cxcl12, Hmga2, Exoc3l4, P4ha3, Alcam, Anxa1, Sfxn3, Pls3, Nefm, Vgll3, Nid1,
Thbd, Cbr2, Stat1, Egfl6, Parp3, Ccdc80, Serpinb9, Ccn4, Il33, Ereg, Msrb3, Man1a, Angpt1, Fstl1, Srpx2, Ccl9, Ly6a, Aspn, Nipal1, Twist1, Gm15867, Prg4, H2-L, Parp9, Tmem176a,
Ccl11, Il13ra1, Slc36a4, Il1rl1, F630007L15Rik, Cxcl3, Dsel, Dcaf8l, Foxc1, Cspg4, Ifi202b, Il11, Fads3, 6230424C14Rik, Ifi203, Ccn2, Lgals9, Capn2, Ppbp, Casp12, Ptgs1, Slco3a1, Medag, Ifi27, Gpm6b,
Ifih1, Magee1, Gsn, Csf1, Ifi211, Gda, C1ra, Pxdn, Pcdh19, Mgp, Tgtp1, Tagln, Col4a5, Il6, Tgfbi, Cxcl2, Nfix

Set: Hprt KO mouse GSE48790 sample 1450
Study: GSE48790
